Organism: Mus musculus
Source: Enrichr library RNAseq Automatic GEO Signatures Mouse
Set type: genes differentially expressed between conditions of a GEO RNA-seq study

Up-regulated or higher (250):
Prune2 Nipsnap1 Vps41 Zfyve21 Lrtm1 Wipi1 Sgca Pex7 Smim20 Arrdc4 Dnajb5 Gstm2 Cyb5r3 Ggh Rims3 Bckdk Cox15 Ube2d1 Fam111a Tmem53 Dnm1l Parp11 Aldoc Tmem256 Lrrc3
Pygl Actr5 BC003331 Gja4 1700025G04Rik Eci2 Cited1 Smarcal1 Herc3 Qars1 Armh4 Txnip Tfpi Ddo Vps39 Thbs2 Mpp1 Clybl Itgb1bp2 Taf8 Klf10 Nudt13 Ogt Adck1 Rxylt1
Reep1 Ccne1 Fam13a Timp3 Col13a1 L3mbtl2 Pdcd4 Cpt2 Tubb2b Zfand1 Etfrf1 Hsd17b7 Emc2 Rec8 Pccb Sanbr Tars3 Snn Smug1 Mmachc AU022252 Acat1 AW551984 Dio2 Ky
Ano10 Slc25a12 Rfx5 Lmcd1 Pctp Kcnd3 Aldh5a1 Igfbp2 Fbxo21 Zc2hc1a Akap17b Prkra Sirt4 Efnb3 Fbxo44 Prcc Stbd1 Lrp2bp Hmmr Copg2 Bmpr1b Txnrd3 Lca5 Rtn2 Pik3r3
Agk Ogdhl Cbr4 Samm50 Mief2 Amt Cdip1 Qdpr Gramd2b Acta2 Pitrm1 Got1 Aldh7a1 Proca1 Zhx1 Cdkl5 Cldn12 Tmem50b Pcca Dele1 Ifngr1 Ppp2r1a Psmd10 Irx2 Cep72
Raver2 Fhip1b Slc22a5 Nubpl Tspan2 Sh3bp1 Pdk1 Myl9 Matcap1 Galnt11 Cadps Pomt2 Guf1 Carhsp1 Nudt12 Arhgap33 Pafah2 Pam Meak7 Nipsnap3b Fahd2a Gstm1 Gja5 Flad1 Paip2b
Angpt1 1700030K09Rik Qsox2 Miga2 Pfkl Decr2 Thtpa Oat Ccl27a Pfkp Dipk1b Rtl6 Eml2 Cndp2 Cnn1 Ppm1j Mrpl33 Ctbs Dis3l2 Clpb Gmppa Abcb8 Nap1l3 Ctnnal1 Trafd1
Zfp438 Hmg20a Ephx2 Uqcr10 Kcng1 Slc47a1 Rbm41 Tbc1d17 Jph1 Pxmp4 Fbxl22 Adam22 Gys1 Nsmf Pdk4 Oga Dmd Adamdec1 Poll Enox2 Acp6 Smc1a Ivd Chml Atp1a2
Ccdc63 Mansc1 Ccdc12 Plvap Tafa3 Fez2 Ghdc Mxd4 Cercam Pecr Snx32 Sulf2 Morn4 Prpsap2 Aldh6a1 Mpp7 Eif5a2 Msantd4 Msh3 Hook1 Rras Lypd6 Mab21l2 Katnal1 Aph1b
Cyp46a1 Gstz1 Maob Zfp738 Cpe Acss2 Cmya5 Atp9a Dmac2 Slc6a13 Svip Pcsk6 Aga Dnaaf10 Smpd1 Pycr1 5730455P16Rik Setmar Fam185a Lynx1 Rdh13 Lhpp Aldh1b1 Sema3a Slc25a17

Down-regulated or lower (250):
2510039O18Rik, 2810459M11Rik, 4930523C07Rik, Abat, Abcc8, Abhd5, Acad12, Adam11, Adamtsl2, Adgrb2, Adrb3, Agtrap, Aif1l, Ajuba, Aldh1l1, Aldh4a1, Alox5, Amn, Angptl6, Ankrd1, Ankrd33b, Hap1, Arhgap23, Arhgap44, Arhgef16,
Asb6, Asrgl1, Atf6, Axl, B4gat1, Bbs2, BC022687, Bdkrb2, Bpnt1, Brsk1, Calcr, Capn3, Caskin1, Casq1, Castor2, Ccdc86, Ccdc92, Cd300lb, Cd320, Cep290, Chic1, Ciao2b, Cilp2, Cipc, Ckm,
Cntnap2, Colq, Corin, Cpa4, Crhr2, Csnk2a2, Ctsa, Ctu2, Cystm1, Dedd2, Dixdc1, Dll3, Dnajc11, Doc2g, Dpm1, Dtnbp1, Ehbp1, Eif3j1, Eif4a3, Enpp4, Entpd5, Epn3, Erdr1x, Erlin1, F3,
Faah, Fads3, Fam161b, Fam174b, Fdxr, Fhl4, Fitm2, Flvcr2, Frmd5, Fuca2, Fzd9, Get1, Gli1, Glul, Gm2956, Gmip, Gnal, Gnl3, Gpatch11, Gpatch3, Grin2c, Gsn, H2-Eb1, H2-Q1, Hacd2,
Hapln4, Hbegf, Htra2, Icmt, Igsf9b, Katnip, Kcne1, Kcnj4, Kif3a, Klf15, Kpna6, Krt18, Krt19, Lamc2, Lamp1, Lims2, Lingo2, Lonp1, Ltap1, Mafk, Bap1, Map7d2, Mapre3, Matn3, Mb,
Lpcat4, Mcam, Med25, Mesp2, Mkx, Mtmr14, Mvp, Mycbpap, Mylpf, Myo3b, Mypop, Naaladl2, Nacc2, Nagpa, Nat8l, Nceh1, Nckap1l, Nefh, Nfe2l3, Nfkbib, Nhlrc1, Nme3, Nol8, Nploc4, Npnt,
Nppb, Nt5e, Ormdl3, Osbpl5, P3h2, Pacsin1, Pacsin3, Paqr9, Pard6b, Parm1, Pcx, Pde12, Pde8a, Pelo, Pgap1, Pik3r2, Plcg2, Plch1, Plod1, Pnma8b, Polr3e, Ppp1r1b, Ppt1, Prr5l, Ptges,
Ptpn3, Rad9b, Rem2, Rfx2, Rgs9bp, Rhpn1, Rimkla, Ripor2, Rpp25, Rrp15, Samhd1, Scd1, Scfd2, Scn4b, Sdad1, Sdc4, Sec14l1, Sema6b, Septin3, Setd6, Sfxn1, Sh3bp5, Sh3kbp1, Slc16a6, Slc35d3,
Smarcd3, Smim5, Smpdl3b, Smyd3, Snta1, Stx8, Sumf1, Syne4, Syngap1, Synj2, Sypl2, Syt7, Tbc1d24, Tbc1d30, Tent5b, Them6, Tigar, Tinagl1, Tjp3, Tlcd4, Tmed8, Tmem106c, Tmem116, Tmem120b, Tmem130,
Tmem171, Tmem229b, Tnni2, Tnnt1, Tppp3, Trim11, Trim54, Trmt10a, Trmt2a, Tsr1, Tssk6, Ttc7, Ttll7, Uchl5, Ugt8a, Uts2b, Vcam1, Vnn1, Vps33b, Vps50, Wdr12, Wdr18, Wscd1, Wt1, Zcwpw1

Set: O-Linked Β-N-Acetylglucosamine Transferase Angiopoietin-1 GSE146962 1
Study: GSE146962
